Gene list: CPC011 VCAP 24H-saquinavir mesylate-10.0
Species: Homo sapiens
Database: Enrichr library LINCS L1000 Chem Pert
Set type: genes differentially expressed after treatment with a drug or compound
Resource: https://clue.io/

Up-regulated or higher (20):
ADH5 APBA1 ARHGAP35 ARIH1 BCR BMP10 C1orf35 CLDN15 CUL4B CYP51A1 DMWD EPOR ETHE1 ITGB3 PROS1 RADX SLC14A2 STX1A ZPBP ZRSR2

Down-regulated or lower (15):
GBE1 ASB1 ATP2A3 AHCYL2 PGRMC1 CES3 CUL9 GABRG2 TP53BP1 LSR CDC16 DUSP3 IL16 ADRA1A LAGE3
